QRICH1
Homo sapiens, Harmonizome dataset LINCS L1000 CMAP CRISPR Knockout Consensus Signatures

glutamine-rich 1.  (NCBI Entrez Gene Database, 54870)

Link: https://ncbi.nlm.nih.gov/gene/54870
Set type: gene perturbation
Association: gene-gene associations by differential expression of gene A following perturbation of gene B
Measurement: gene expression by L1000 assay

Increased expression (249):
DEFB1, IFI27, CSTA, ATF3, CYP4B1, XPO7, TACSTD2, MT1E, SRPX, G0S2, COG7, KYNU, IFI16, CSRP2, UCHL1, MT1X, EIF1AY, LAMP3, CYP1B1, AKR1C2, GNAS, MAL, TFPI, ANXA1, GPM6B,
ADH1B, THBD, FABP4, MX1, TFPI2, WFDC2, KRT13, MT2A, C3, SFRP1, STOM, CD93, PROM1, CXCL8, RARRES1, KDM5D, MT1HL1, MSMB, ASAP2, PNMA8A, LMO2, PALMD, LHFPL6, TSPAN7, SSBP2,
TNFSF10, MUC16, GABRP, BHLHE41, FABP5, ANPEP, TGM2, ADIRF, CLU, GPX3, CAV2, FIS1, TBC1D9, DHRS9, MT1F, MT1G, SELL, TUBB2A, ITIH5, AOX1, CRABP2, SELE, CHST15, C7, AQP1,
HBB, ABCA8, ARG2, MT1H, RPS4Y1, KRT15, TNS1, ST6GAL1, MPDZ, OGN, C5AR1, MEOX2, NR2F2, TSPYL5, DEPP1, RGCC, IFI44L, FMO2, PLTP, ABCG2, KCTD12, CDKN1A, PTK2, PCOLCE2, CLDN10,
NFIB, GPRC5A, GREB1, BLNK, SERPINA5, TADA2A, ELOVL2, MT1M, CFI, NPY1R, CD40, DDX11, IGF1, CES1, CX3CL1, UCP2, AKR1C1, ARID4A, NEFH, CHRDL1, PIR, CPM, PDGFRL, GABARAPL1, DRC9,
RRAD, CXCL1, C1orf54, MUC5AC, AKR1B10, ASAP1, SRPX2, CRYAB, ALDH1A1, KRT5, CXCL12, MLF1, TNFAIP3, VWF, ALDH3A1, PTHLH, LITAF, PEG3, LGALS13, EGR2, NID1, TARBP1, SLPI, ARMCX1, HSPA2,
MCAM, ISG20, RPS6KA2, CXCL6, BPGM, NOLC1, CYP1A1, YPEL5, ATP1A2, ADGRL2, DAXX, CXCL5, TMEM255A, EGFL6, FMO1, ACKR1, ADIPOQ, SSPN, RRAGA, MATN2, STK17A, MAGEA3, PTEN, DZIP1, ANK2,
MME, HMOX1, MGP, TIMP4, OSBPL9, PRNP, DNAJB4, CP, BIRC3, LAMA2, AQP3, WDR26, ALDH1A2, THSD7A, B3GNT2, KRT14, ZSCAN18, BCAT1, ALDH1A3, SLC43A3, MYO5A, ARMCX2, CFB, CETN2, CLMN,
LMCD1, RNASET2, CAPG, RGS5, CLIC2, CAV1, CLDN5, AOC3, HERC5, UGCG, ELK3, TPBG, VPREB1, SGPL1, HSPA12A, BTG2, GSDME, ADGRL4, MAFB, NEBL, SPRR3, OAT, MS4A4A, KCNJ16, LDB2,
DHTKD1, MAP1LC3B, RAB8B, SCNN1A, ZMAT3, BHMT2, TGFBR3, CDH5, EHD3, RBMS1, KLF6, DDX3Y, STEAP1, FOSL2, IL1RN, TRIM22, SLC18A1, FRMD4B, ADAMTS1, ARPC1B, HTR2B, IL6ST, MYH10, PHLDA1

Decreased expression (249):
MAP7, TPSAB1, DNAJA3, HS2ST1, NRGN, ENC1, DACH1, FST, CGA, TMEM158, SLC38A1, COMP, ATP8A1, PFKL, TNIK, KRT20, BSG, IKBKE, DDAH1, AKAP8, DSP, CHST2, LGALS4, AGR2, NSMF,
SMC1A, NFATC3, ACSL5, PCP4, COL11A1, TFF3, SOX9, CLCA1, PDGFRA, METRN, NEAT1, CDH17, PHACTR2, PTMS, EPHA4, NECTIN3, HSD17B2, LMO3, VIL1, SIRT3, MICAL2, PKP2, SCGN, POF1B, LGR4,
TOX3, SKIC2, AKR7A3, CXADR, MEP1A, ANO3, CPA3, AMDHD2, CXCL14, CACNA2D2, E2F2, THAP12, NOX1, CHAC1, HMGCS2, MAP3K5, RRS1, C4BPB, TSPAN4, CHRM3, CPB1, NUSAP1, TMEM259, LGR5, FABP1,
GLS, SPINK4, TSPAN12, STXBP2, SLCO4A1, PMP22, PAWR, STAP2, HDC, RBFOX1, JCHAIN, UGT2B17, CDC42EP3, GGT1, CHI3L1, EIF1AX, KIF20A, TGFB1, HOXB6, ZMIZ1, DEFA5, MTCL1, FAM162A, GGTLC1, ITPR3,
GPR88, DGKZ, RNF128, SLC25A22, THOC6, LMNB2, LUC7L3, TMEM106C, NPR3, SPINK2, CENPM, IPO9, MGAT4B, NDRG1, PGGHG, CRLF1, MEX3D, CIT, HEPH, PRG2, PRODH, PRUNE2, DEFA6, AKR7A2, CDX1,
PMM1, MCTP2, HNRNPA3, RNF43, GALNT10, IMPA2, AGAP1, SI, PCSK1, MYO6, MYBL1, NPTX1, EPHB6, NKX2-1, MXRA7, SH3BGRL, SLC26A3, SRD5A1, RAPSN, DLX5, SLC5A1, RAD21, NPM3, CDH11, CXCL9,
CDCA4, PAM16, AURKB, CFTR, KLHDC3, TMEM14A, TMEM165, KIF18B, SRP9, USH1C, GUCY2C, DVL1, CRYM, GRIA2, MLPH, PAX6, PAXIP1, UGT2B15, HPGD, PLEKHM1, NR1I2, EMID1, RHOBTB3, ZBTB18, SELENOF,
CELP, CLIC3, COL10A1, GNA11, TESC, DMBT1, SPOCK1, AGPAT2, SLC27A2, GFAP, NINJ2, NDUFA6, ACTR3, RXRA, PLPP2, ALDH1B1, SERPINI1, MMP12, MRPL12, RTN2, GRK2, CIAO3, GPA33, FOXF1, TAGLN,
SLC29A1, HOOK2, VPS13A, AKT1, PAK1, ENO1, FARSA, DDC, TARDBP, XIC, ITGA2B, ID1, CCNL2, BMP2, PPP1R26, SREBF1, AP1AR, CBR4, FARP1, ABHD14A, ACTL6A, RAMP1, SLC16A6, PDE4D, MYO1A,
TACC3, GREM1, TIMM13, HMGB2, SCLY, CENPB, KRAS, GPM6A, CBX3, RACGAP1, CTSE, TECR, FUBP1, DHFR, NTS, COL2A1, DPM3, HOPX, ZG16, KCNK5, TIA1, SIPA1L3, CD52, ENTR1
